Organism: Homo sapiens
Source: Harmonizome dataset LINCS L1000 CMAP CRISPR Knockout Consensus Signatures
Set type: gene perturbation
Association: gene-gene associations by differential expression of gene A following perturbation of gene B
Measurement: gene expression by L1000 assay

Increased expression (250):
ZDHHC6, CD36, PLN, ASPN, FASN, POLG2, NR2F1, SCD, MBD1, RAPSN, ENO2, HERC5, SORD, GNAS, ENPP1, NQO2, COL10A1, DACH1, PDLIM3, NELL2, RNASEH2A, COMP, LAMP5, CPVL, KCNN2,
CXCL14, INSM1, GGCT, SRSF1, BCHE, SORBS1, ASF1B, CNN1, CALD1, BGN, CD200, STK10, COQ8A, SMARCA1, GSTT1, ACAT2, C7, INSIG1, LYZ, H2AZ1, PGAM1, EIF4EBP1, ANP32E, PHF10, FOXM1,
KDM5D, PCK2, TAF9B, HLA-DPA1, ACSL5, SLC2A4RG, DHCR7, GSTO1, BIRC5, DHFR, KCNE4, STON1, MTARC1, PODXL, CYFIP2, NSL1, SMCO4, GATA6, TMSB15A, AURKB, DACT1, FXYD6, HAMP, ALDOC, SHCBP1,
KLHL23, MTUS1, SH3BP4, PLK1, ERG28, MYH11, LUM, PTH2R, HMGN5, AEBP1, IQGAP2, VKORC1, NUSAP1, NAT1, DDHD2, TFF1, CERK, SPARC, DEK, GCH1, ANKS1B, DSP, TARDBP, ARL6IP1, MICAL2,
IARS2, ZBTB18, ALDH1A2, VANGL1, TPI1, LIG1, C1QTNF3, MLPH, CDCA4, SPC25, RHOB, ACP6, POGLUT2, TACC3, TCEAL2, CENPF, KIF14, CCNF, WT1, ACD, PCP4, PCSK1, USP7, SLC25A1, GOLGA8A,
GREB1, PTGIS, UBE2E3, SLC25A15, DNAJC12, A2M, SULF1, NELFCD, PRKD1, LRRC15, YEATS4, PSRC1, ACOX2, EIF1AY, PACSIN2, ITPKB, HMG20B, ECI2, HYOU1, SLC37A4, HPCAL1, N4BP2L2, CRIP2, PPP2R5C, PMEL,
DEGS1, MPHOSPH9, CADPS2, CDH2, KCTD3, AKT1, ESD, DLGAP5, LPCAT1, LONP2, SERPIND1, MARCKSL1, CBR3, IMPDH2, NSD2, CHD1L, CCNA2, GLB1, OIP5, ADGRF5, VDAC3, AP1S2, NVL, ST3GAL6, TUBB2A,
HMGB3, FNBP1, KRT18, PLAT, PDE3B, AOC3, GPC3, LAGE3, MYBL2, GINS1, CLNS1A, SORL1, F5, CD99, PKN1, WFS1, RPS6KC1, TGFB1I1, SRSF6, DDX3Y, LGR5, MTHFD1, PRKACA, FANCL, SLC27A5,
PDZRN3, PRUNE1, NR2F6, HPF1, DCXR, SEPTIN7, PIMREG, PDGFRL, PTBP1, MYH10, PRDX3, VPS72, TRMT5, HMGB1, CD2, HNRNPD, PIP4K2B, RNF130, SLC47A1, CNNM3, NTS, TNS1, MFAP2, AMDHD2, L1TD1,
PAH, PLAAT3, EPCAM, AKR1B1, SUPT16H, IL1RAP, NAE1, RAD51, SRSF7, HOOK2, NCKIPSD, ACTN1, PPP2R1B, F8, CBFB, ARHGDIA, CPS1, FBXO5, SUV39H1, GLO1, NONO, MAOB, SFTPA2, P4HA1, ADGRE2

Decreased expression (247):
LCN2, CSTA, S100A9, CA2, DEFB1, CXCL8, SERPINB2, TNFSF10, SYNGR3, RND3, CYP1B1, ANXA1, GADD45A, KRT15, STC2, H1-2, SLPI, KRT5, GABRP, KRT6A, GJA1, PERP, TCN1, GPRC5A, CLCA4,
RGCC, IPO13, PLBD1, AKR1C2, AKR1C1, KRT14, CD40, BTG1, SGK1, NAMPT, S100A8, CDH3, IKBKE, HBD, KRT6B, H2AC6, BASP1, MT1X, RRAS2, TGFA, AKR1B10, H2BC5, DNAJC6, TACSTD2, NLRP2,
SPRR1B, HMOX1, CRYAB, SCPEP1, PELI1, LTF, NT5E, FN1, TFPI2, MT1E, PDZK1IP1, LITAF, CNTN1, TPD52L1, TRIM29, PPL, SERPINB3, APOD, ALDH1A1, CEACAM6, MAP1LC3B, HSPB8, KLK11, EMP1, KRT13,
LY75, RAB9A, TP63, SCGB2A1, H2BC9, SIK1, PTPRK, ANXA2P2, CRISP3, CHI3L1, AREG, GALC, G0S2, SCD5, BLNK, NIBAN1, IFI27, KRT17, STOM, KRT23, CYP4B1, DSG3, ATF3, IL1R1, MGLL,
IFRD1, CA12, CASP10, CAV2, AKR1C3, GRB7, PLAU, DEPTOR, MT1F, OPHN1, MAMLD1, NRIP3, BLVRB, CEACAM7, TSPO, FTH1, STK17A, DNAJA3, MIR22HG, TFPI, CLDN1, CLTB, STC1, IFNGR1, DHRS9,
HSPA1A, TUBA4A, FAM171A1, ELANE, KLK10, ARMCX3, PI3, SERPINB7, VTCN1, KYNU, CLU, BICC1, ALOX5AP, GOLT1B, SPRR1A, FADS3, OLFM4, CTSD, DDIT3, SERPINB4, IL18, PIGR, GCNT3, CD58, KLF5,
EFEMP1, OLFML2A, TNFAIP2, PTK2B, SLC31A2, MCL1, ATP6V1G1, MT1M, IFT57, EIF5, RARRES1, CTSG, KLF4, ANXA2, H2BC12, ZC3H12A, AOC1, SPINK1, FABP5, MALL, MMP9, CCNG2, JUP, PTP4A1, ADM,
CDC42, IER5, RIPK2, UCHL1, PIK3CA, SFRP1, DEFA4, CYBA, KRT16, CSRP3, AHNAK, CD38, CLCA2, MYOF, SUPV3L1, LPAR1, NEU1, HMGCS2, LYN, ANXA4, C1S, TRIP6, INAVA, FGFBP1, BIRC3,
TPBG, ADAM10, VAMP8, SOD2, SLC2A5, SLC22A5, MSMB, BPGM, DDX21, HTRA1, PTHLH, LARP6, SERPINB5, TMEM59, S100A7, KCNJ2, CTSC, OGFRL1, WEE1, SOCS1, PDZD8, PIK3IP1, AIM2, BPI, BCL3,
TMBIM1, CXCL5, SPATS2L, MLLT11, PITX3, CD19, GSDMB, FCGBP, SAT1, KCNJ16, C3, TSPAN1, SLC4A1, YPEL5, SERPINB1, MICB, IRF1, GEM, EDN3, DUSP5, CXCL10, PPIF

Gene set: S100Z
S100 calcium binding protein Z. Members of the S100 protein family contain 2 calcium-binding EF-hands and exhibit cell-type specific expression patterns. For additional background information on S100 proteins, see MIM 114085.[supplied by OMIM, Mar 2008] (NCBI Entrez Gene Database, 170591)
Link: https://ncbi.nlm.nih.gov/gene/170591
